Organism: Homo sapiens
Source: Harmonizome dataset CMAP Signatures of Differentially Expressed Genes for Small Molecules
Set type: small molecule perturbation
Association: gene-small molecule associations by differential expression of gene following small molecule perturbation
Measurement: gene expression by microarray

Increased expression (99):
AAGAB, ACACA, ADAM23, AK2, ALDH1A3, ALDH6A1, AMT, APBB3, APC, APLP1, APP, AQP3, ATF6B, ATXN2L, BMP5, BMP7, CASZ1, CBL, CD46, CD59, CDC42BPA, CLCN7, CYP1A1, CYP1B1, DRC8,
DRD2, ECPAS, EGFL7, EIF5A, ELF4, FARP1, FECH, FUBP1, FUS, GALC, GLRX3, GOLIM4, GPR137, GPX1, GPX2, H4C4, HABP4, HERC5, HSF2, HTT, IER3, INF2, INPP5K, IRAK1, IRF5,
ITGB5, LAD1, LCP1, LMF2, LMNA, LSM4, MDM2, MICAL1, MOSPD3, MT1G, MYL5, NADK, NEAT1, NEB, NECAB3, NPM3, PADI1, PCBP2, PCGF2, PDLIM7, PLA2G10, PPP1R14B, PRAF2, PTTG3P, RAB2A,
RAD50, RANGRF, RHOBTB3, ROM1, RPLP2, RSL1D1, S100P, SAT1, SCD, SERPINA1, SERPINA3, SH3BP2, SLC16A1, SPAM1, TFPI2, TNFRSF25, TP53I11, TRIM14, TRIM5, UBE2G2, URI1, WDTC1, ZFR, ZMAT3

Decreased expression (100):
ADNP, AMIGO2, ANKRD49, ARHGAP12, ARID5B, ARL4A, ARMCX5, ASPM, BAMBI, BLM, BRINP3, C2orf42, CASP8AP2, CDCA4, CDKN1B, CDT1, CEBPB, CENPE, CHD1, CSRNP2, CSTF1, DKK1, DNAJB1, DOLK, E2F6,
EFNA1, EGR3, ERCC6L, FADD, FAM50B, FAM53C, FANCF, FBXL14, FBXO34, FBXO5, FOXD1, FOXK2, FRAT2, GTF2E1, HILPDA, HJURP, IMP3, INAVA, IRS1, IRX5, JMJD1C, KRCC1, LOC100272216, MED7, METTL18,
MGA, MRM3, MRTFB, NDC80, NPY1R, OSR2, OXSM, PALB2, PCF11, PLK2, PNRC1, PNRC2, PPP1R10, PRR15L, PTCD1, RANBP6, RBM7, RIOK2, RIOX1, RNF113A, RPP38, SALL2, SIRT1, SLC38A2, SMG8,
SPATA2L, TAF5, TBCC, TBK1, TGIF1, TMEM131L, TNFRSF1A, TRIM32, TROAP, TRPS1, TSPYL5, TTK, TYW2, URGCP, VANGL1, ZBED5, ZC3H4, ZCCHC8, ZHX2, ZNF217, ZNF232, ZNF443, ZNF629, ZNF84, ZSCAN16

Set: GW-8510-7080
